MAPK3 knockdown 96h A549
Homo sapiens, Enrichr library L1000 Kinase and GPCR Perturbations

Set type: genes differentially expressed after knockdown, knockout, mutation or overexpression of the named gene
Resource: https://clue.io/

Up-regulated or higher (300):
PCDHA6, GP1BB, ZSCAN2, TAS2R3, DTNB, TBL1Y, ZNF174, SUGP1, RDH8, NPPC, SHCBP1L, MC3R, FLJ11292, TSKS, GLI1, NAP1L4, HDAC6, CAMK2G, SLC2A4, H1-6, STMN3, GNAT1, GRIA4, PPY2P, KIAA1614,
PDIA2, MUS81, DKFZP434A062, TMOD2, RNF40, HTR5A, SLC22A6, MMP16, RND2, CACNA1F, LHX1, CLCNKB, NUP50, GATA2, TSSC4, ZFP2, DIAPH3, RBP3, HIP1R, SOS2, GABRG3, MT3, SLITRK3, NRXN2, RERE,
C14ORF56, DGKI, RUNX2, COLQ, MAP3K4, C8A, PSPN, PPFIA2, FER1L4, PRKACG, DPP6, PES1, ITPR2, ZCWPW1, IFNA6, MPIG6B, PDE7B, LAMA1, TIAM1, RABEP2, CFAP410, PDZD7, PRODH2, ZMYM4, NDST3,
TRPV6, HAAO, PML, GPR27, CRYAA, KCNIP2, GOLGB1, VPS13B, CAPN10, APBB2, HAP1, PROZ, MT1G, ADAMTSL4, CROCCP3, DPF3, CTDP1, IPO8, CLDN11, SIX5, KIF24, URB1, MIF, ZNF212, POFUT2,
PIK3R4, BTNL2, AMELY, JAK3, HIF3A, SMG6, CTIF, EMID1, TMEM151B, FBRS, DRD3, GRIN2C, CRYBG2, TREML2, MECOM, RANBP3, ZIC4, MCM3AP, PTCH2, TNFRSF4, LMF2, CHERP, ADRA1D, JPH2, NAB2,
EVPL, GLUD2, FCGR1A, FOXE3, MKRN3, TUB, ZNF287, LTK, RAB6B, CACNA1C, AFDN, EIF5B, TCP10L, GOSR1, ADAMTS7, PDCD1, TMEM74B, VWA7, ADCYAP1R1, ARHGEF15, SLC22A14, CNGB1, GGT5, FASTKD4, CDK10,
HYDIN, DEF6, APC, KCNQ1DN, INSL6, TSSK2, SPIN2A, RPL24, BCL2L10, BAIAP2, B3GALT5, CACNA1G, DCAKD, NPHP4, CPLANE2, SH2B1, SLC39A9, SLC12A4, LOC400084, IQCK, GIPR, GPR12, INSRR, RXFP3, PDE12,
ESS2, FOXP3, ASMT, RRH, DTX3, AVPR2, HNF1A, MPP2, SOCS1, FBXO11, SEPTIN4, MBTPS2, ABCB11, OR7A10, PCDHGA11, OTOF, RSPH6A, DDN, LOC79999, TBC1D29P, LCOR, PLEKHG3, FGF23, DAGLA, NUP188,
RPL37, CACNA1I, ZNF154, LOC441601, YY2, OR7C1, PDX1, GHSR, SLCO1A2, SP3P, GUCY2F, FKBP6, GTF3C4, KSR1, AKAP3, PCDHGB6, BAP1, RRP7A, ADRA1A, BCL2, CEP170B, SLCO2B1, CT55, ANP32CP, FUT9,
ZC4H2, NEUROG3, LMAN2, LOC100134713, RTEL1, CHKA, IGHMBP2, NKX2-5, SOCS3, ITGA9, LOC100131532, TBX4, KCNK10, YTHDC1, GDAP1L1, CCT8L2, GPR31, CAMK2B, SLC68A1, ALX3, SLC13A2, INVS, KRT19P2, EDIL3, LOC440792,
MAPK8IP3, CCL13, PITX3, IKZF2, SLC4A5, FRMD4B, HCG4, FANCA, CRHR2, DTNA, CEP250, DCTN2, ZNF221, BATF, SARDH, ETV7, EPB41L5, SHC3, PIN1P1, HECW1, NPVF, GDAP2, MFAP3L, KCNJ9, CADM3,
TLX3, ESRRB, CHRNB3, ZNF771, RPGRIP1, UBC, SCRN3, ZNF471, CDK2, ATPAF2, PTMS, PSG11, CEACAM4, FAM66D, GABARAPL3, LSM14B, MYCN, HLA-DOA, SLC28A2, PGK2, MAP2K7, ACOT11, SIGLEC8, MAGEA8, L3MBTL1

Down-regulated or lower (300):
SH2D3A, ADGRE3, EIF3F, MAP3K10, DCAF16, WDHD1, MOS, CASR, EFR3B, IBA57, FAM114A2, H6PD, SPACA1, TIAM2, UBA52, CACNG5, OR7A5, ISG20L2, PRICKLE3, TACR1, MMP17, LINC01711, ALLC, CHRNA6, PEX16,
NRG2, WDR5B, GPR173, POU6F1, KIFC3, CCNI, EPOR, PDS5A, KIR3DX1, NPFFR1, BCAT2, RPL13A, SPG21, LRRC49, PCF11, ADAMTSL2, DNASE1L1, PREX2, TEX13B, OSGEPL1, AP4S1, DNAJC16, TRMO, PPP2R1B, TTC33,
ENOSF1, ATXN3, CAT, TINF2, TBXT, FLT4, NPHP1, PRDX6, PGGT1B, LOC730227, PHKA2, SLC4A7, IL23A, CTC1, SYT12, CTAGE1, ERBB3, RAB11FIP3, TRBC2, IGHG1, MRPS16, PHLPP2, GFOD2, LBX1, OR10C1,
UIMC1, RPL35A, PYGO1, DOCK5, DGKQ, DUS2, BTBD7, PLPPR2, TAAR3P, BMP5, IL37, UNC45A, EXOG, ELOA2, ULBP1, OR7E19P, OR1A1, SRSF7, H4C1, CRELD1, RGS11, CEACAM3, PRRG2, ADAMTS8, TCP10L3,
RHEB, MINAR1, EMSY, GUCY1A2, DNASE2, ZBTB14, KCNV1, HCN4, PAFAH2, BORA, GUCA1B, RPL7A, OPRM1, CASZ1, LRRC8E, LENEP, LOC80054, SSX7, CRYBA1, ZCCHC4, MMP20, TADA2A, LMX1B, DALRD3, ZNF3,
H2AP, MFSD11, PAX9, HPS1, CDKL1, POU3F1, HNRNPM, GLMN, LOC57399, ATP11A, SIM1, HTR7, TBX6, FZD9, ART1, PKD1L1-AS1, SYDE1, PKDREJ, UBXN1, PHAF1, KCNJ13, RPS29, DLX6, NPY2R, PIAS4,
TRIM5, PLSCR3, SCAND2P, NUMB, OSGIN2, C1orf174, RMND5B, GLE1, MED14, ZNF83, UGDH, MMP24, CCDC30, BRAF, SYNGR4, KCNJ4, PPEF1, BTF3P11, MIR622, KIR2DL1, DMC1, NAGLU, MAP2K5, NSUN3, PRAMEF11,
EGOT, HIVEP3, MADCAM1, SEC14L4, CCDC87, OR10H1, PRAMEF12, USP49, SNTB2, CUZD1, DOLPP1, UBIAD1, RPS3A, LINC01963, SLC25A24, TAAR5, KCNA4, PMCHL1, OR1G1, GCFC2, CCDC15, ANGPTL8, OTUD7B, RPL14, ARHGEF10,
CDK5R2, LINC00474, CD207, WDR59, CIRBP, PCIF1, C14orf93, EXOSC1, RPS12, PAPSS2, RPS2P45, SMIM2, CYP4F8, ARHGAP1, SNAPC5, RPL23, AUNIP, BET1L, CENPO, E2F4, GON4L, KCNC2, PADI4, DHODH, KCNQ3,
DGUOK, ITSN2, RIPOR1, RPL32, MGAT5, FLJ20712, PMS2P2, SCN1A, XRCC6, VRK3, BICDL1, BBS7, LRRC75B, HS1BP3, GRM7, CD68, NABP2, IRAK4, SLC9A3, PCYT1B, SLC19A4P, ZSCAN12, TRIM48, H2BC15, HOXC11,
PCDHA2, PKD2L2, SEC22A, RER1, HNRNPF, FSTL4, PIK3R2, GPR63, TAOK2, GLP1R, ESR1, KAZALD1, ADAM18, ERVMER34-1, TBC1D17, RPS6KA6, BCL2L11, CLEC4M, PRRX2, INTS7, CPNE3, LRRC37BP1, SLC24A1, TNK1, HOXB8,
GJA8, MOGAT2, HES2, SLC6A7, TAS2R10, IFNW1, PPP2R5C, IGHV5-78, PPP1R2C, NUDT7, TOE1, ZC2HC1C, LILRA1, KCNA2, UCP3, INO80B, PIGC, PPCDC, LRRC37A3, CYP2R1, ICA1, FAM90A1, SREBF1, FCN2, LILRA6
